# Adagrasib_KATO III

Organism: Homo sapiens
Source: Harmonizome dataset Tahoe Therapeutics Tahoe 100M Perturbation Atlas
Set type: drug perturbation
Association: gene-drug perturbation associations by differential expression of gene following drug perturbation
Measurement: gene expression by RNA-seq

Adagrasib perturbation in KATO III cell line (Tahoe Therapeutics)

Increased expression (100):
- FGFR2 (fibroblast growth factor receptor 2)
- KRT18 (keratin 18)
- VEGFA (vascular endothelial growth factor A)
- PPP1R15A (protein phosphatase 1 regulatory subunit 15A)
- ANXA1 (annexin A1)
- CEACAM5 (CEA cell adhesion molecule 5)
- B2M (beta-2-microglobulin)
- SPTBN1 (spectrin beta, non-erythrocytic 1)
- TMSB4X (thymosin beta 4 X-linked)
- NFE2L1 (NFE2 like bZIP transcription factor 1)
- DSPP (dentin sialophosphoprotein)
- MYH9 (myosin heavy chain 9)
- HSP90AB1 (heat shock protein 90 alpha family class B member 1)
- TMF1 (TATA element modulatory factor 1)
- MBNL2 (muscleblind like splicing regulator 2)
- FAM13A (family with sequence similarity 13 member A)
- RPS3 (ribosomal protein S3)
- RPS12 (ribosomal protein S12)
- LRRFIP1 (LRR binding FLII interacting protein 1)
- HSPA8 (heat shock protein family A (Hsp70) member 8)
- SRRM2 (serine/arginine repetitive matrix 2)
- RPL4 (ribosomal protein L4)
- SLK (STE20 like kinase)
- FTL (ferritin light chain)
- HLA-A (major histocompatibility complex, class I, A)
- CALM2 (calmodulin 2)
- KRT19 (keratin 19)
- PGK1 (phosphoglycerate kinase 1)
- LCN2 (lipocalin 2)
- LAMB3 (laminin subunit beta 3)
- DSTN (destrin, actin depolymerizing factor)
- SET (SET nuclear proto-oncogene)
- CSNK1A1 (casein kinase 1 alpha 1)
- ITGA2 (integrin subunit alpha 2)
- SLTM (SAFB like transcription modulator)
- NUPR1 (nuclear protein 1, transcriptional regulator)
- RPS17 (ribosomal protein S17)
- RPL3 (ribosomal protein L3)
- MACF1 (microtubule actin crosslinking factor 1)
- SFTPA2 (surfactant protein A2)
- LIMA1 (LIM domain and actin binding 1)
- CLINT1 (clathrin interactor 1)
- GOLGA4 (golgin A4)
- HDAC9 (histone deacetylase 9)
- CSDE1 (cold shock domain containing E1)
- ATP1B1 (ATPase Na+/K+ transporting subunit beta 1)
- EEF1A1 (eukaryotic translation elongation factor 1 alpha 1)
- LIPH (lipase H)
- MCU (mitochondrial calcium uniporter)
- ERO1A (endoplasmic reticulum oxidoreductase 1 alpha)
- TNIP1 (TNFAIP3 interacting protein 1)
- HDGF (heparin binding growth factor)
- GFPT1 (glutamine--fructose-6-phosphate transaminase 1)
- BNIP3L (BCL2 interacting protein 3 like)
- ZFP36L2 (ZFP36 like 2 zinc finger CCCH-type)
- TPT1 (tumor protein, translationally-controlled 1)
- KLF5 (KLF transcription factor 5)
- ESYT2 (extended synaptotagmin 2)
- ATF4 (activating transcription factor 4)
- PMM2 (phosphomannomutase 2)
- RNF145 (ring finger protein 145)
- TMC5 (transmembrane channel like 5)
- ANXA11 (annexin A11)
- ANXA3 (annexin A3)
- RPL11 (ribosomal protein L11)
- SNX9 (sorting nexin 9)
- KMT2E (lysine methyltransferase 2E (inactive))
- TMED2 (transmembrane p24 trafficking protein 2)
- CNBP (CCHC-type zinc finger nucleic acid binding protein)
- OPTN (optineurin)
- GOLGB1 (golgin B1)
- AKAP13 (A-kinase anchoring protein 13)
- HNRNPR (heterogeneous nuclear ribonucleoprotein R)
- NAB1 (NGFI-A binding protein 1)
- ADAM9 (ADAM metallopeptidase domain 9)
- EPS8 (EGFR pathway substrate 8, signaling adaptor)
- DDIT4 (DNA damage inducible transcript 4)
- MYL6 (myosin light chain 6)
- NARS1 (asparaginyl-tRNA synthetase 1)
- RPS2 (ribosomal protein S2)
- KDELR1 (KDEL endoplasmic reticulum protein retention receptor 1)
- HNRNPDL (heterogeneous nuclear ribonucleoprotein D like)
- YWHAE (tyrosine 3-monooxygenase/tryptophan 5-monooxygenase activation protein epsilon)
- DDX6 (DEAD-box helicase 6)
- TPM3 (tropomyosin 3)
- NCKAP1 (NCK associated protein 1)
- NACA (nascent polypeptide associated complex subunit alpha)
- CEACAM1 (CEA cell adhesion molecule 1)
- EIF4H (eukaryotic translation initiation factor 4H)
- APOL1 (apolipoprotein L1)
- ZKSCAN1 (zinc finger with KRAB and SCAN domains 1)
- XRCC6 (X-ray repair cross complementing 6)
- AKAP12 (A-kinase anchoring protein 12)
- GDA (guanine deaminase)
- TFF2 (trefoil factor 2)
- ITGA6 (integrin subunit alpha 6)
- SLCO1B3 (solute carrier organic anion transporter family member 1B3)
- AREG (amphiregulin)
- RAD23B (RAD23 nucleotide excision repair protein B)
- SRRM1 (serine and arginine repetitive matrix 1)

Decreased expression (100):
GMDS, HSPA5, CTNNB1, TMSB10, RPL35A, LOC112694756, PDIA4, PDIA3, CEACAM6, AGR2, ACTN4, IMMP2L, RPLP1, AHR, ATF7IP2, KPNB1, GNAS, TRPS1, HSP90AA1, SCD, CEMIP, RNF213, RUNX1, FAT1, HNRNPA2B1,
AGAP1, LLGL2, TMEM123, ASNS, RTN3, SPIDR, PABPC1, ITGB4, PHF14, ATXN1, RPS27A, DLG1, APLP2, SPDYA, NCOA7, HSP90B1, RPS19, RPS24, CANX, TFRC, COBL, RSRC1, PTMA, PHLDA1, H1-0,
HLA-C, INTS6, ZC3H12B, UBC, CBL, HSD17B12, POLR2A, XKR6, ACACA, FAF1, P4HB, WWOX, SKAP1, NF1, IARS1, HMGB1, ANXA2, STAU1, FUS, RAD51B, BPTF, EHBP1, GPHN, CDK6, GNB1,
POF1B, PCBP2, POLA1, ZNF207, VTI1A, PTPRG, EZH2, CTNNA1, TAF15, SMC4, EXOC4, PKP4, RNF216, ATF5, WDR45B, FDFT1, GAPDH, CAMKMT, CDKAL1, DIAPH2, NUFIP2, ZBTB44, ADIPOR2, CCDC146, GLG1
